Organism: Homo sapiens
Source: Enrichr library LINCS L1000 Chem Pert Consensus Sigs
Set type: genes differentially expressed after treatment with a drug or compound
Resource: https://maayanlab.cloud/sigcom-lincs/#/Download

Up-regulated or higher (248):
DIPK1A, FABP5, KRAS, KLK11, AZIN1, ARPC1A, GABRP, SLC2A1, NME4, TNFRSF1B, MSH2, CSRP2, VTI1B, NTRK2, NFATC3, HACD3, HPD, HSPD1, ENO1, AK4, S100A8, PPA1, IL17RB, IL1RN, CDKN1B,
SPP1, DLGAP5, CCNC, IFITM1, ABCC5, RBBP4, AKR1B10, CLDN10, DEPP1, CEACAM6, PBK, CAST, F5, SERPINA1, PGD, PLP1, CXCL8, CADPS2, ALDH5A1, FERMT1, ZNF277, TMPRSS11E, FGFR3, S100A12, RHOB,
AOC1, CX3CL1, KRT19, HSPA2, RNH1, COL1A2, ATP6V1D, BBOF1, HLA-B, CCNG1, ALAD, JPT1, MARCKS, HP, RAP2A, TSPAN5, TREM1, PLSCR1, DSC3, ACTA2, TERF2, MYH11, PFKFB3, ASCL1, PFKL,
HSP90AA1, APOBEC3A, SLC4A1, CRABP1, SCD, CDC42, EPHB3, SERPINB4, EPHB2, MXD1, IGFBP5, COL2A1, SATB2, NEBL, GNAI3, DLD, SPINK5, YME1L1, PNMA1, BCL2A1, FGR, CAPZA2, IDH2, TM4SF1, PPID,
GCA, SSBP2, EIF2S3, KLK13, BACE2, SPRR3, CHPT1, DSC2, FMO2, RAD23B, TF, ALDH3A1, FBXO11, TLE4, MYB, CENPU, FOXG1, IGFBP2, MAFB, AQP9, ERP44, MGP, AQP1, VWF, CTSE,
RAB15, PAK1, PI3, G0S2, ADD3, TCN1, XPO7, S100P, SH3GL3, CASP10, RRAGD, HOPX, NMD3, ENC1, GLUL, RHCG, EIF5A, DMAC2L, HAT1, PLBD1, NHERF1, YWHAZ, TRIM24, PHLDA1, ACTB,
CXCL5, AMDHD2, DSG3, ADM, ALDH1A2, B4GALT6, RASA4, HSPA8, KLK10, PTX3, LAP3, SNCA, LY6D, UCHL1, AUTS2, CYP2E1, SLC6A14, DYNC1I1, DNTT, SPRR1A, ALOX5, SFRP1, PCP4, TYRP1, CEACAM5,
TUBA4A, ATP5PD, WNT5A, TMPRSS4, UQCRC2, MAPK13, KLK12, ATP5MC3, NRN1, FABP7, OLFM4, IFI30, CSTB, ATP5F1A, SPINK1, CARHSP1, CREB3L1, MMP12, TMPRSS11D, E2F2, NAMPT, PRKD3, SLC12A2, AKR1C3, DLST,
KRT13, KLF2, MME, FCN1, CNN1, PPP1R13B, IL33R, NUDT21, DUOX2, PDZK1IP1, IMPA2, ITGB1BP1, CXCL3, PGK1, TUBB2A, OAT, ATP10B, FGFBP1, SELENOT, SMC2, MAD2L1, SERPINB5, ANXA6, MDK, SPRR2B,
SMAD1, AK5, ARG1, FUT2, CD59, ALDH3B2, GPX2, SLC25A14, KDM3A, LY75, GALNT12, CRISP3, HOMER1, TGM3, HLA-DQA1, WNK1, CETN2, GNAI1, SPRR1B, HILPDA, SLC25A37, DPEP1, IDH1

Down-regulated or lower (242):
ABCC10, ABCG1, ACADVL, ADAMDEC1, ADAMTS1, ADGRG2, ADGRG6, ADIRF, AHR, AMIGO2, ANPEP, APMAP, APOC1, APOD, ARHGAP29, ARNT2, ASRGL1, ATM, ATP2B2, AXL, BST2, BTBD3, C2CD5, C3, CAMK2N1,
CAPG, CBS, CCDC68, CCL19, CCL8, CCN2, CCR2, CD2, CD320, CD40, CD55, CD63, CDCP1, CHKB, CILP, CLEC2B, CLEC3B, CLIC5, CNIH4, CNPY3, COG2, COL4A5, CP, CSF2RA, CST1,
CTBP2, CXCL10, CXCL11, CXCL13, CXCL9, DDX39A, DDX56, DEGS1, DNAJC12, DNPH1, DOCK4, DPM3, DSP, DUSP10, EMP3, ENO3, EVI2A, EXT1, FADS2, FBLN1, FBN2, FBXO28, FIS1, FPR3, FRZB,
FST, FSTL1, FUT1, FZD1, GADD45A, GAS6, GATA2, GDF15, GNMT, GPC1, GPRC5C, GPX1, GRB14, GSDME, GULP1, GZMA, GZMK, HAL, HDAC9, HOMER2, HOMER3, HPGDS, IDO1, IGF1, IGFBP1,
IGFBP6, IL10RA, IL7R, INHBB, INPP4B, IPO13, ITGA4, ITPRID2, KCNN2, KRT18, KRT7, KRT8, KRT81, L1CAM, LACTB2, LAMA5, LAPTM4B, LDOC1, LEPROTL1, LIMCH1, LPAR1, LPXN, LRRC15, LXN, MAF,
MEIS1, MEST, MFAP2, MFAP5, MKKS, MLPH, MMP1, MOCOS, MRPS2, MT1M, MTRR, MXRA5, NAXD, NEFH, NELL2, NID1, NNMT, NOP2, NOP56, NR3C1, NR4A2, NR5A2, NVL, NXN, OFD1,
OSBPL3, P4HTM, PAPSS2, PCF11, PECR, PEG10, PEX11A, PHACTR2, PHKA2, PIEZO2, PLAAT3, PLAC8, PLD3, PLEC, PLXDC1, PLXNB2, PLXNC1, PMEPA1, PMP22, PNKP, PPP1R15A, PRNP, PTPRC, PTPRM, PTS,
PXDC1, PXN, PYCARD, QSOX1, RAB13, RARRES2, RBCK1, RCAN2, RETREG1, REX1BD, RGS1, RGS16, RIN2, RTN1, RTN2, RUNX3, S100A4, SAMSN1, SCGB2A1, SCGB2A2, SCNN1A, SERPINF1, SHC1, SHTN1, SLAMF7,
SLC19A2, SLC20A1, SLC23A2, SLC26A2, SLC30A1, SLC39A8, SNAI2, SPRY4, ST6GALNAC5, STK10, TBC1D8, TBC1D9, TBXAS1, TENT4A, TES, TFEC, TGFB1, TGFB1I1, TGFBR2, TIMM13, TIMP1, TIMP3, TLN1, TLR2, TLR4,
TLR7, TMEM158, TMEM164, TMEM45A, TMPRSS3, TOR1AIP1, TRAPPC3, TRHDE, TSPAN12, UGT2A3, UGT2B17, VAMP8, VEGFA, WDR45, ZBED2, ZBTB20, ZNF331

Gene set: CPI-613
